Gene set: CXCR7 knockdown 96h HCC515
Species: Homo sapiens
Database: Enrichr library L1000 Kinase and GPCR Perturbations
Set type: genes differentially expressed after knockdown, knockout, mutation or overexpression of the named gene
Resource: https://clue.io/

Up-regulated or higher (300):
MEFV, SCNN1B, LOC729799, KDM3B, ADGRA3, PLA2G2D, FKBP1A, SEMA3B, RAB7A, LONRF3, ACSBG1, WTAP, STK4, PSMD4, PJA1, EFR3B, GCC2, C14ORF56, DSTN, LOC100134713, OR2H1, NBEA, PREX2, PAX4, SMG8,
TRADD, RAC1, KCNB2, PRAMEF12, NUDT6, ATP2B1, KIF3C, CBARP, RNASEH2A, RASAL2, FUT7, TRIM44, KCNAB3, SLIT3, ELOB, NPY6RP, FGD2, MGA, BRAF, MAL, NSD3, CETN3, YIPF3, SLC35E2B, SIRT3,
SPCS3, GUCA1A, GPATCH4, KPTN, CCL25, PHLDA3, CRLF2, NDE1, GML, CDKL2, ZBTB17, HNRNPM, HK1, ATP4A, BTBD18, GNAZ, F9, UBE2I, SNRNP200, FMO6P, KCNB1, FAM3A, ZC3H7A, IL33R, TRAF2,
ERO1A, CSF2, LRRC36, KCNA6, ATXN2L, COL9A2, RITA1, OR1E1, ESRRB, GATD3, HSBP1, PTBP1, ZNF35, RRP8, HSP90AA1, PPP2CB, RPL7A, SENP3, GRIK2, GAL3ST1, MAN1A2, IL9R, LOC100130741, SH3BP2, ASMT,
ZNF335, TAF4, SDHD, DAB1, AP3D1, NBN, IRX5, TOP3A, ABCB8, GRIK1, ZNF208, RPL24, TJP3, UGGT2, ZNF287, ALDOAP2, PIDD1, GSPT1, OR1A1, NCK2, PLIN1, SAFB, CSNK1G1, TNFRSF21, SND1-IT1,
DBF4, GDF10, UNC5C, RFX7, ST8SIA5, SACK1E, NPR3, SLC12A3, BRIX1, LFNG, LTC4S, RRAD, LRP6, ZBTB44, G6PC2, ASIC1, SULT4A1, MRPL3, NTHL1, UFL1, ICA1, SNU13, PLEKHG3, TRIP13, GP9,
TICAM1, ICE1, RASGRF1, MIA3, ACKR5, P3H3, CDH7, KLHL25, TFDP3, RNASEH2B, DNAAF1, CYP7B1, GDF11, SMIM8, TMCO1, CABP2, PIK3C2G, FAIM, PPP1R2C, EPS8L2, CENPE, PIK3C3, RIGI, FLAD1, TBL1Y,
RPS10, CHRNB4, USP11, MAMLD1, SCFD1, ASIC3, MS4A5, SLC16A3, GNL3LP1, RPS12, SEC14L1, DNAJC24, NKX2-8, ZBTB7A, PLAC8, CYP11B1, CARMIL1, RALGAPB, ANKRD1, IGFLR1, RPS24, TCOF1, ZIC4, FUBP1, PPARD,
ORC4, GSN-AS1, FAM86B1, CCDC7, TAF9B, PHLDB1, FAM124B, PODXL2, TPBG, STAC, WAPL, AIMP1, NENF, SP4, NPY5R, LINC01963, PTPN9, AMPD1, ATG5, FOXD2, CSN2, ARFGEF2, TP73, C1QL1, UBA1,
LPCAT4, CHRNA10, MIP, GEMIN4, BTK, PTPN1, CCDC30, LUZP4, EPB41L1, CAMSAP1, CUX2, BOLA1, TFDP1, CFAP70, DLL3, CSF2RA, DSN1, RAPGEFL1, USP34, EPB41L5, GMPPA, OR3A3, HOXA10, MYCBP2, ZSCAN26,
SLC35E2A, GTF2H2B, WDR83OS, FRYL, TAF7, H1-1, PUM3, PSMC6, TNXB, CPLX2, PTEN, IL21, RPS3A, EPS15L1, MIOS, QTGAL, ZNF177, KLC2, STX7, DNAH2, CACNA2D3, ARL3, GRK3, RPS2, NUP54,
CABYR, WNT1, HUWE1, SAMSN1, DNAAF5, EXTL1, FKBP4, KLHL7, RECK, AFAP1, ERI2, RPL39L, CENPO, APOBEC1, FGF13, CDKN2D, RPL5, TASOR2, ASNS, EIF3B, OR10C1, CA6, CHUK, SETD1B, MATN4

Down-regulated or lower (300):
ABHD8, ACOT13, ACRV1, ADGRB2, ADRA1D, AFDN, AGPAT3, AKAP5, ALAD, ALX4, AMH, ANAPC13, ANKRD2, ANKRD6, ARC, ASB7, ASPSCR1, ATF7, ATP5F1A, AVPR2, B9D2, BCAS2, BFSP1, BORCS8, BPNT1,
BST2, C22orf31, CACNA1S, CACNG1, CAPN10, CATSPERB, CBX1, CCAR2, CCDC134, CCDC88C, CCL1, CCNT1, CCR10, CCT8, CD300C, CDK5R2, CEBPB, CEMP1, CGREF1, CHKA, CHRNA4, CHRNE, CILK1, CLN6, CNOT8,
COL5A3, CPNE6, CR1, CREBZF, CRY2, CRYGC, CSNK2A2, CWH43, CYP2B6, CYP3A43, DCAKD, DDX23, DHRS1, DHX34, DNASE2B, DNMT3L, ELOA2, ELP6, ENOSF1, EPHA5, ERCC3, ETV2, EVI2A, EXT2, F10,
FAABTP, FAM162A, FBXO24, FBXW10B, FCHSD2, FCN2, FES, FGF20, FLJ20712, FOCAD, FUT9, G6PC1, GEMIN8, GGA1, GHR, GID4, GLE1, GNL2, GORASP2, GRIP1, GRTP1, HABP4, HACD3, HAUS4, HCRTR1,
HDAC4, HHEX, HMGB1, HNF1A, HNRNPH2, HOXA7, HOXB13, HOXD13, HOXD9, HSD3B2, HTR6, HTR7, HUNK, ICOSLG, IDUA, IFI30, IFT46, IGH, IK, IL9, IMPG2, ING1, INPP5J, INSRR, INTS11,
IRF3, IRGC, KANK3, KCNQ1DN, KIAA1614, KLK15, KLK2, KRIT1, KRT33A, LAMB4, LAMTOR5, LCMT1, LHX5, LILRB4, LOC157562, LOC400084, LPA, LPAL2, LRAT, LRIT1, LSM12, LY6G6E, MAGEB4, MAGEC3, MAIP1,
MAP3K5, MBD1, MC3R, MCAM, MEF2A, MIEF1, MINAR1, MLLT1, MLLT10, MORC3, MRPL2, MTERF1, MYH15, MYH3, MYO7B, MZF1, N4BP2L1, NAT9, NBAS, NCDN, NDST4, NDUFA9, NDUFB4, NEUROG2, NHERF2,
NPIPA1, NR2E1, NRDE2, NUCB2, NUDT7, NUMB, OPN1SW, OPRL1, OR3A1, OSBP, OSM, PAX3, PBXIP1, PCDHGA11, PDCD1LG2, PDE11A, PDS5B, PEX14, PHF10, PHF21A, PIN1P1, PKD2L2, PLA2G3, PLA2G5, PLEKHA5,
PLPPR2, PNP, PON1, POU3F1, POU6F1, PPARA, PPP1R10, PPP1R2, PPP1R37, PPP3CC, PPP4R4, PRB1, PRDM9, PRKAR2A, PRR16, PSG11, PXMP4, QPCTL, R3HCC1L, RAC2, RAD17, RAPGEF3, RAPSN, RARB, RBBP6,
RBM39, RBMY2FP, RCC1L, RCE1, RHAG, RMDN3, RPE65, RPL13P5, RPL23AP53, RPLP0, RS1, RSPH14, RSRC1, RTF1, RYR3, S100A5, SCRN3, SDC2, SDK2, SEMG2, SERPINF2, SHB, SIM1, SIRT2, SLC15A1,
SLC18A2, SLC23A2, SLC38A12, SLC44A1, SLC5A5, SLC66A2, SMCO4, SMG9, SNX15, SOCS3, SORT1, SP3P, SPACA1, SPPL2B, SRD5A1, STAMBPL1, STC2, TAF5, TBC1D29P, TBX4, TCP10L3, TFCP2L1, THEM6, THPO, TLX2,
TNFSF12, TNNI3, TNP2, TP53BP2, TRAF6, TRIT1, TRMT9B, TUBGCP5, TWF1, TXNL1, UGT2B15, VPS13B, WEE1, WRNIP1, WSB1, XPNPEP3, YPEL1, ZKSCAN3, ZNF180, ZNF225, ZNF24, ZNF446, ZNF512B, ZNF614, ZNF692
